Gene list: CPC006 HCC515 6H-BRD-K02113016-44.4
Species: Homo sapiens
Database: Enrichr library LINCS L1000 Chem Pert
Set type: genes differentially expressed after treatment with a drug or compound
Resource: https://clue.io/

Up-regulated or higher (32):
AAK1, AKR1C1, ALDH6A1, AMDHD2, ARL6IP4, ASB4, ASMT, ATP6V0E1, ATRX, AZI2, BAZ2A, BRD3OS, CADM4, CBLL1, CDC14B, DNTTIP2, DPF2, EIF4B, GABRA6, GAP43, GM2A, IFNA2, IL16, ITGB4, KCNF1,
LSM14A, MARS1, PTMA, SIGLEC8, SPICE1, ZSCAN5A, ZWINT

Down-regulated or lower (21):
- ABCE1 (ATP binding cassette subfamily E member 1)
- ARHGAP26 (Rho GTPase activating protein 26)
- ARPC4 (actin related protein 2/3 complex subunit 4)
- ATP2B2 (ATPase plasma membrane Ca2+ transporting 2)
- CDH4 (cadherin 4)
- CSNK2A1 (casein kinase 2 alpha 1)
- CYP4A11 (cytochrome P450 family 4 subfamily A member 11)
- ERBB3 (erb-b2 receptor tyrosine kinase 3)
- FAM50A (family with sequence similarity 50 member A)
- FPR2 (formyl peptide receptor 2)
- FTSJ1 (FtsJ RNA 2'-O-methyltransferase 1)
- GNG5 (G protein subunit gamma 5)
- HLA-DMA (major histocompatibility complex, class II, DM alpha)
- HLF (HLF transcription factor, PAR bZIP family member)
- HLTF (helicase like transcription factor)
- HNF4A (hepatocyte nuclear factor 4 alpha)
- IGSF9B (immunoglobulin superfamily member 9B)
- IMPG1 (interphotoreceptor matrix proteoglycan 1)
- JPT2 (Jupiter microtubule associated homolog 2)
- KAZALD1 (Kazal type serine peptidase inhibitor domain 1)
- RASL10A (RAS like family 10 member A)
